CPC006 WSUDLCL2 6H-dg-041-40.0
Homo sapiens, Enrichr library LINCS L1000 Chem Pert

Set type: genes differentially expressed after treatment with a drug or compound
Resource: https://clue.io/

Up-regulated or higher (93):
- ABR (ABR activator of RhoGEF and GTPase)
- ADH5 (alcohol dehydrogenase 5 (class III), chi polypeptide)
- AK2 (adenylate kinase 2)
- ANP32A (acidic nuclear phosphoprotein 32 family member A)
- ANXA7 (annexin A7)
- APBA1 (amyloid beta precursor protein binding family A member 1)
- APOBEC3G (apolipoprotein B mRNA editing enzyme catalytic subunit 3G)
- ARFRP1 (ARF related protein 1)
- ARHGAP25 (Rho GTPase activating protein 25)
- ARHGEF18 (Rho/Rac guanine nucleotide exchange factor 18)
- ARHGEF3 (Rho guanine nucleotide exchange factor 3)
- ARSL (arylsulfatase L)
- ASGR1 (asialoglycoprotein receptor 1)
- ASRGL1 (asparaginase and isoaspartyl peptidase 1)
- ATP2B2 (ATPase plasma membrane Ca2+ transporting 2)
- ATP6V0E1 (ATPase H+ transporting V0 subunit e1)
- ATP6V1E1 (ATPase H+ transporting V1 subunit E1)
- AURKA (aurora kinase A)
- BLNK (B cell linker)
- BLOC1S1 (biogenesis of lysosomal organelles complex 1 subunit 1)
- C1D (C1D nuclear receptor corepressor)
- C1orf35 (chromosome 1 open reading frame 35)
- C2CD2L (C2CD2 like)
- C2CD5 (C2 calcium dependent domain containing 5)
- C5 (complement C5)
- CACTIN (cactin, spliceosome C complex subunit)
- CALM1 (calmodulin 1)
- CAPRIN1 (cell cycle associated protein 1)
- CBLL1 (Cbl proto-oncogene like 1)
- CCDC25 (coiled-coil domain containing 25)
- CCDC33 (coiled-coil domain containing 33)
- CCDC40 (coiled-coil domain 40 molecular ruler complex subunit)
- CCDC81 (coiled-coil domain containing 81)
- CCL25 (C-C motif chemokine ligand 25)
- CCL5 (C-C motif chemokine ligand 5)
- CD40 (CD40 molecule)
- CD69 (CD69 molecule)
- CDH3 (cadherin 3)
- CGREF1 (cell growth regulator with EF-hand domain 1)
- CLOCK (clock circadian regulator)
- CMPK1 (cytidine/uridine monophosphate kinase 1)
- COCH (cochlin)
- COPS8 (COP9 signalosome subunit 8)
- CPN2 (carboxypeptidase N subunit 2)
- CPNE3 (copine 3)
- CRLF2 (cytokine receptor like factor 2)
- CROCC (ciliary rootlet coiled-coil, rootletin)
- CTF1 (cardiotrophin 1)
- CXCL9 (C-X-C motif chemokine ligand 9)
- CYP2J2 (cytochrome P450 family 2 subfamily J member 2)
- CYP2W1 (cytochrome P450 family 2 subfamily W member 1)
- DDIT4 (DNA damage inducible transcript 4)
- DENR (density regulated re-initiation and release factor)
- DNAAF2 (dynein axonemal assembly factor 2)
- EHMT1 (euchromatic histone lysine methyltransferase 1)
- ELP3 (elongator acetyltransferase complex subunit 3)
- EPOR (erythropoietin receptor)
- FNDC4 (fibronectin type III domain containing 4)
- FOSL1 (FOS like 1, AP-1 transcription factor subunit)
- FOXG1 (forkhead box G1)
- FUBP1 (far upstream element binding protein 1)
- GOLGB1 (golgin B1)
- GYS1 (glycogen synthase 1)
- HAT1 (histone acetyltransferase 1)
- HESX1 (HESX homeobox 1)
- HUS1 (HUS1 checkpoint clamp component)
- IL1RN (interleukin 1 receptor antagonist)
- IL6ST (interleukin 6 cytokine family signal transducer)
- ISOC1 (isochorismatase domain containing 1)
- ITM2B (integral membrane protein 2B)
- JUN (Jun proto-oncogene, AP-1 transcription factor subunit)
- KIF18B (kinesin family member 18B)
- KIRREL1 (kirre like nephrin family adhesion molecule 1)
- LAGE3 (L antigen family member 3)
- LHFPL6 (LHFPL tetraspan subfamily member 6)
- LMO4 (LIM domain only 4)
- LSM14A (LSM14A mRNA processing body assembly factor)
- MAIP1 (matrix AAA peptidase interacting protein 1)
- MAPRE3 (microtubule associated protein RP/EB family member 3)
- MNAT1 (MNAT1 component of CDK activating kinase)
- MVB12B (multivesicular body subunit 12B)
- NALF2 (NALCN channel auxiliary factor 2)
- PDE4DIP (phosphodiesterase 4D interacting protein)
- PKLR (pyruvate kinase L/R)
- PLP1 (proteolipid protein 1)
- PLS3 (plastin 3)
- PODXL (podocalyxin like)
- RAB11FIP2 (RAB11 family interacting protein 2)
- RASL12 (RAS like family 12)
- RRP8 (ribosomal RNA processing 8)
- TRAPPC3 (trafficking protein particle complex subunit 3)
- TRIM13 (tripartite motif containing 13)
- TUBB6 (tubulin beta 6 class V)

Down-regulated or lower (49):
- CDK1 (cyclin dependent kinase 1)
- DNAJC1 (DnaJ heat shock protein family (Hsp40) member C1)
- RASSF2 (Ras association domain family member 2)
- ZNF493 (zinc finger protein 493)
- CD84 (CD84 molecule)
- IFNA2 (interferon alpha 2)
- AKR7A3 (aldo-keto reductase family 7 member A3)
- IGFBP1 (insulin like growth factor binding protein 1)
- STX1A (syntaxin 1A)
- GRN (granulin precursor)
- LAMB4 (laminin subunit beta 4)
- PVR (PVR cell adhesion molecule)
- COL4A3 (collagen type IV alpha 3 chain)
- ID4 (inhibitor of DNA binding 4)
- PTPN22 (protein tyrosine phosphatase non-receptor type 22)
- EED (embryonic ectoderm development)
- ITFG1 (integrin alpha FG-GAP repeat containing 1)
- LINC00472 (long independently transcribed non-coding RNA 472)
- LARP1 (La ribonucleoprotein 1, translational regulator)
- DNTTIP2 (deoxynucleotidyltransferase terminal interacting protein 2)
- ATXN7L1 (ataxin 7 like 1)
- ZWILCH (zwilch kinetochore protein)
- FZD7 (frizzled class receptor 7)
- BAZ2A (bromodomain adjacent to zinc finger domain 2A)
- IFT122 (intraflagellar transport 122)
- ADAMTS8 (ADAM metallopeptidase with thrombospondin type 1 motif 8)
- ASMT (acetylserotonin O-methyltransferase)
- CSPP1 (centrosome and spindle pole associated protein 1)
- ID3 (inhibitor of DNA binding 3)
- RAP1GAP (RAP1 GTPase activating protein)
- EYA2 (EYA transcriptional coactivator and phosphatase 2)
- EIF4B (eukaryotic translation initiation factor 4B)
- HNRNPL (heterogeneous nuclear ribonucleoprotein L)
- PVALB (parvalbumin)
- PCMT1 (protein-L-isoaspartate (D-aspartate) O-methyltransferase)
- KDSR (3-ketodihydrosphingosine reductase)
- TBX10 (T-box transcription factor 10)
- LINC00574 (long independently transcribed non-coding RNA 574)
- NR2E3 (nuclear receptor subfamily 2 group E member 3)
- RASGRF1 (Ras protein specific guanine nucleotide releasing factor 1)
- SNHG20 (small nucleolar RNA host gene 20)
- IGFBP2 (insulin like growth factor binding protein 2)
- PDIA6 (protein disulfide isomerase family A member 6)
- ATP2A3 (ATPase sarcoplasmic/endoplasmic reticulum Ca2+ transporting 3)
- AAK1 (AP2 associated kinase 1)
- PAH (phenylalanine hydroxylase)
- MBD3 (methyl-CpG binding domain protein 3)
- BLMH (bleomycin hydrolase)
- ARHGAP33 (Rho GTPase activating protein 33)
